Organism: Mus musculus
Source: Enrichr library Aging Perturbations from GEO
Set type: genes differentially expressed between older and younger samples
Resource: http://www.ncbi.nlm.nih.gov/geo/

Up-regulated or higher (241):
Podxl2, Rps10, Gapdh, Calm2, Rpl17-ps10, C1qb, Fau, Avp, Eef1a2, Ubb-ps, Ctsd, Rpl8, Kif5a, Dzank1, Fbxo34, Rps17, Pkp4, Cga, Rps27a, Ckb, Rpl18a, Vim, Scrt1, Ppia, Pttg1,
Cyfip1, Eif2s3x, Etnppl, Atp6v0e2, Ifi27, Ndrg4, Rps6-ps4, Nsfl1c, Pisd-ps1, Rtn3, Rpl21, Pla2g7, Ccdc85b, Erdr1x, Lyz1, Laptm4b, Hexb, B2m, Rasgrf1, Grik5, Pgk1, Gpm6b, Rcan2, Scg5, Pink1,
Dnm1, Serpina3n, Ndufs7, Bmyc, Usp2, Pmp22, Vdac2, Creg1, Slc3a2, Hbb-b1, Nefl, Rpl32, Gas5, Rps23, S100a8, Zkscan16, LOC100044627, Ank, Ppp1cc, Rpl36, Clk1, Gstp1, Rabac1, Rpl13, Npm1,
Fth1, Rsrp1, Rpl3, Wdr6, Pacsin1, Rpl37rt, Eif1b, Rap1gap, Rab2a, Slc2a1, Armcx1, Rpl28, Plpp3, Gnai1, Nnat, App, Ftl1, Rnaset2b, Eif4a2, Rps5, Atp1b3, Rpl31-ps17, Rpl6, Ly6a, Camk2g,
Scn1b, Rps14, Pcbp4, Mpeg1, Rpl27a, Zfas1, Pcbp1, Gpr37, S100b, 9530057J20Rik, C1qc, Hba-a2, Snhg11, Ly86, Actr2, Prpf8, C1qa, Rpl34, Amd1, Rhob, LOC100048552, Gad1, C4b, Scd2, Cst3,
Sqstm1, Cplx1, Srrm2, Dnajc12, Tacc2, Vamp2, Rps11, Il33, Mpc1, Rpl24, Rpl26, Gm10268, Camk2n2, Scn4b, Ifitm3, Snap25, Bsg, Bcas1, Rpl39-ps1, Aldoc, Arglu1, Rps24, Rpl13a, Rnf187, Clu,
Itm2b, Pomp, Dbp, Rps3a1, Sez6l2, Trf, Rps7, GM19550, Rps21, Vegfb, LOC630855, Rps19, Rpl38, Lrrc4b, Gm10335, Spp1, Rpl23a, Lyz2, Gm4076, Ly6c1, Pdcd5, Srsf5, Nek9, Flywch1, Pcdhb9,
Chchd10, Clta, Apoe, Enpp5, Meg3, Ero1a, Plekhb1, Vamp1, Tpt1, Rpl4, Sgk1, Neat1, Fxyd1, Gm12191, Bhlhe40, Pisd-ps3, Rpl19, Pcsk1n, Rps29, Slc12a5, Atp1b1, Rac1, Unc80, H3f3b, Actb,
Srebf1, Iscu, Rpl12, Gfap, Npdc1, Chn2, Nckap1, H2-K1, GM19558, Xist, Abca8a, Rpl23, Mcfd2, Gm5805, Eif3f, Rpl35a, Rbm3, Dagla, Mrfap1, Ncdn, Cspg5, Tmbim6, Psd, Pltp, Slc25a4,
Rpl22l1, Rps16-ps2, Prnp, Tyrobp, Aplp1, Grin1, Ctsb, H2-T23, Ctss, Mbp, Ca2, Rplp1, Ttr, Rpl10, Apod, H2-L

Down-regulated or lower (359):
9630041G16Rik, Abi2, Actn4, Adcy1, Adgrl1, Agpat4, Ak1, Akap11, Aldh1a1, Aldh5a1, Amph, Ankrd50, Ap2m1, Ap3s1, Apoo, Arf1, Arhgap33, Arln, Arpp19, Arxes2, Atp5me, Atp5mj, Atp5pb, Atp5pf, Atp6ap1,
Atp6ap2, Atp6v0c, Atp6v0d1, Atp6v0e, Atp6v1c1, Atp6v1g2, Atxn7l3b, B230337E12Rik, B3galnt1, Basp1, Bbln, Bcan, Bex3, Bhlhe22, Bmerb1, Brk1, Bud31, C030034E14Rik, Cacna2d3, Cadps2, Calb2, Calr, Camk2n1, Capza2, Cbx6,
Ccdc32, Cd200, Cdc42, Cdc42se2, Cdk16, Cdk17, Cdk2ap1, Celf5, Chchd2, Chmp5, Cldn11, Cntd1, Cntn1, Cop1, Cops9, Cox14, Cox6b1, Cox6c, Cox7a2, Cox8a, Coxfa4, Crip2, Cstf2t, Ctnnd2, Ctxn1,
Cwc15, Cyb5a, Cyp46a1, D430019H16Rik, Dbi, Dctn3, Ddb1, Ddn, Dennd11, Dennd5a, Dap3, Dmac1, Dnaja1, Dner, Dstn, Dynll1, Dynlrb1, Egr1, Egr3, Eid1, Eif4g2, Elmod1, Elovl5, Emc3, Enc1,
Eno1b, Epb41l1, Erh, Fabp5, Fabp7, Fam107a, Fat3, Fem1b, Fgf13, Fkbp1a, Fnbp1l, Foxg1, Gabrb1, Gde1, Gja1, Glrb, Glul, Cycs, Gm12481, Gm13363, Gm13430, Gm14419, GM19420, Gm19579, GM3601,
Gm5526, Gm6402, Gm6756, Gm6788, Gng3, Golga7, Gpm6a, Gpr17, Gpr37l1, Gsn, Gstm5, H1f2, Hacd1, Higd2a, Hivep2, Hmgcs1, Homer1, Hpcal1, Hpcal4, Hpf1, Hs3st2, Hsp90ab1, Hspa5, Hspa8, Hspd1,
Hsph1, Htra1, Igip, Igsf21, Ina, Iqschfp, Jph4, Jpt1, Jund, Kifap3, Klhdc3, Klhl2, Ldha, Lmo3, LOC100503055, LOC100503721, LOC100504949, Lratd1, Lrrc8b, Lsm14b, Lynx1, Fez1, Bap1, Mal, Mapk10,
Marcks, Marcksl1, Mat2b, Mcf2l, Micos10, Mien1, Mink1, Mlf2, Mllt11, Mmd, Mmd2, Mobp, Mog, Morf4l2, Mpnd, Mt3, Mag, Myadm, Myo18a, Naa38, Nbea, Ndn, Ndrg2, Ndufa1, Ndufa12,
Ndufa13, Ndufa3, Ndufa7, Ndufb11, Ndufb6, Ndufb9, Ndufs2, Ndufs8, Ndufv3, Nedd8, Nell2, Nlk, Nme1, Nop10, Cnp, Npy, Nr4a1, Nrep, Nrgn, Nrn1, Nrsn1, Ntsr2, Nudt11, Oaz1, Olig1,
Oxct1, Pantr1, Pcdh8, Pcp4, Pde2a, Pdp1, Pea15a, Pebp1, Pgm2l1, Pigq, Pik3cd, Plcxd2, Plp1, Plppr4, Ccn3, Pnma8a, Polr2l, Ppib, Ppm1b, Ppp2ca, Prickle2, Prl, Prmt2, Prmt8, Prrt1,
Psmb5, Psmb7, Ptp4a1, Purb, Rab15, Ralyl, Rgs4, Rheb, Rims1, Rnd2, Romo1, Rpl10a, Rpl17, Rplp2, Rprm, Rps27rt, Rtl8a, Rtn1, Sbk1, Scg3, Scn2b, Secisbp2l, Selenow, Septin5, Septin7,
Serf2, Serpine2, Sh3gl3, Shc3, Shisa4, Shroom2, Sirt2, Skp1, Slc24a3, Gda, Slc25a22, Slc25a23, Slc4a10, Smim13, Snap47, Snca, Snhg6, Snrnp27, Snx3, Sparc, Sparcl1, Spcs1, Sphkap, Sptbn2, Sqle,
Stmn2, Stmn3, Stmn4, Stum, Stx1a, Sumo1, Sv2b, Taf13, Taldo1, Tbc1d10b, Tceal9, Tcp1, Tdg, Tdg-ps, Thy1, Tma7, Tmem130, Tmem132a, Tmem234, Tmem256, Tmem50b, Tmsb10, Tpi1, Tppp, Traf3,
Trim9, Trp53inp2, Tsc22d1, Tspan13, Tspan2, Tspan3, Tspan7, Ttc9b, Ttyh3, Tuba1b, Tuba4a, Tubb2a, Tubb2b, Tubb4a, Tubb5, Txn1, Uchl1, Ugt8a, Uqcr11, Uqcrb, Uqcrh, Vdac3, Vmp1, Vps35, Vxn,
Wasf1, Ywhab, Ywhah, Ywhaq, Ywhaz, Zbtb18, Zdhhc14, Zfp365, Zic1

Gene list: Mouse brain 8 weeks vs 104 weeks GSE20411 aging:310
Study: GSE20411
